# Catechol-40 mg/kg in Saline-Rat-Bone marrow-0.25d

Organism: Rattus norvegicus
Source: Enrichr library DrugMatrix
Set type: genes differentially expressed in rat or human cells and tissues after a compound
Resource: https://ntp.niehs.nih.gov/drugmatrix/

Up-regulated or higher (294):
Abcb6 Pkd2 Ppm1f Micu2 Mgat1 P2rx7 Banf1 Ezr Rbm3 Hp Sparc Dusp2 Apobec1 Bach1 Prelid1 Orm1 Stx18 Rabl6 Sec31a Ly6g6c Smco4 Slc5a1 Adra1d Slc14a2 Ar
C3 Dapk1 Rnf10 Adra1b Col5a3 Nap1l1 Ccr5 Pemt Mcpt1 Bsg Vps51 Sars1 Vcam1 S100b Foxm1 Trpv2 RT1-DMb Crmp1 Grpr Kcnt1 Pcna Nrbp1 Col1a1 Cabp7 Grm7
Sap30bp RT1-Da Kmt2b Zeb1 Ncaph2 Plekhf1 Alox15 Baat Emc6 Slc14a1 Rapsn Inhbe Dusp14 Hpn Papss1 Ccng1 Pspn Adcy3 Adora1 Glod5 Hipk3 Eif3a Tk1 Araf Slc6a11
Nkg7 Slc3a2 Ltb4r Prph Rest Cotl1 Rps7-ps20 Gfra3 Jun Psmd13 Ebf1 Lcp1 Pabir1 Dhrs1 Adam10 Tmem184b Kiaa0930 Lyz2 Slc7a7 Ctdsp1 Usp2 Ywhag Tnf Rpl29 Lgals3
Abhd14b Il2rb Eva1b Chst10 Gda Adora3 Hsd17b7 Serpind1 Pianp Tfg Stx1b Haao Kcna2 Mmgt2 Pcmtd2 Amfr Pth2r Anpep Akap6 Fhl2 Pcsk7 Rps5 Pecr Lage3 Lamp1
Gldc Mrps5 Nlgn2 Vipr1 Ptprn2 Avpr2 Hrk Pom121 Nipsnap1 Leng9 Pnck Prg2 Mov10 Pgap6 Akap4 Rab43 Pklr Col9a2 S100pbp Copb2 Rit2 Ghdc Coa5 Mtor Ccdc174
Capn9 Mecp2 Grik5 Id3 Kcnj5 Rai14 Ptgis Gatad2b Sdf2l1 Ifit1 Gjb1 Mbd3 Vim Ptafr Alpk3 Arhgap8 Polr2c Isg20l1 Srcin1 Asns Mtarc1 Tmem86a Ran Amacr Ptpn7
Mpp1 Limd2 Clcn1 Folr1 Gpha2 Odc1 Foxa3 Zfp787 Dpf1 Gphn Agxt2 Nop10 Trak2 Nfkb1 Alox5ap Ercc3 Med1 Pitpnm1 Asic3 Sorbs2 Plat Sert1 Cmc1 Myo9a Dao
Spp1 Ceacam9 Gdf15 Slk Mag Capn15 Src Fcf1 Ypel3 Ibsp Dohh Khk Aanat Laptm5 Pcyt1a Gabarap Zmat2 Slc2a2 Smad5 Pts Usp7 Wdr20 Kansl3 P2rx2 Cdc23
Tnfsf12 Gorasp1 Rnase3 Mgst1 Ppp1r18 Tuba1b Scn4a Ca2 Clta Atp1a3 Acp5 Isca2 Suox Ncoa3 Or7a38e Apoa2 Hmga2 Anapc15 Pip5k1c Prpsap2 Vom2r40 Klhl24 Prpf19 Tat Gss
Apoa1 Rmnd5a Rhog Cyp1a1 Tacr1 Tp53 Cyp1b1 Gpx3 Abtb2 Pglyrp1 Nptxr Chrna1 Serpini2 Tpsb2 Ppp4r3a Tnfrsf8 Creg1 Hal Col10a1 Katnb1 Rgr Vapb Aven Kcnq3 Gna15
Faap24 Prf1 Mgat3 Map2k5 Sms Fkbp1a Tmem134 Popdc2 Serpina3m Pithd1 Rasl10b Slc6a18 Adra2b Numb S100a9 Atp7b Musk Ewsr1 Slc6a5

Down-regulated or lower (306):
Tgfbr1, Zc4h2, Cenpt, Tardbp, Atp6ap2, Psme4, Spc24, Kti12, Anapc5, Zfand6, Cdk1, Trappc13, Cbln2, Fam111a, Sub1, Minpp1, Swi5, Tbc1d23, Cr1l, Psma5, Ttyh3, Prdx2, Psmb9, Snrpel1, Nsun2,
Kmt5c, Wbp2, Stk38, Pacc1, Gripap1, Psmb3, Lig4, Fzd5, Gars1, Srsf5, Arhgap45, Ctbp1, Cops4, Dnajc9, B3GNT1, H2az2, Ccdc47, Mmp2, Rpl23, Vdac2, Tubb5, Slc17a5, Anp32e, Arhgap11a, Tbce,
Ctla2a, Vac14, Tpm4, Serbp1, Isca1, Ttc1, Rps11, Rpsa, Slc66a2, Ilk, Pcbp1, Ap1s2, Clk3, Ahcy, Gmfg, Irf9, Gtpbp2, Gpsm3, Zfp36l2, Rps10, Nme2, Btg2, Tpt1, Itpa, Fbxo7,
Psma4, Mrpl17, Trim5, Ndufa3, LOC100912041, Atp5f1a, Kel, Rab24, Rpl32, Stmn1, Cdc50a, Ap2m1, Smap2, Cdkn2c, Hprt1, Mrps12, Exoc3l4, Urod, Cdc42, Pck2, Cfap141, Nop53, Cndp1, Bzw1, Kifc1,
Mcm4, Hnrnpm, Rps20, Lyl1, Eif2s2, Pgk1, Ckap5, Nedd8, RGD1564906, Atp5f1c, Ndufa5, Iqgap3, Psma6, Guk1, Tmem256, Cnot10, Phb2, Skap2, Uba2, Lyar, Dek, Rpl39, Anxa1, Eif5b-ps1, Churc1,
Cd37, Gabpb1, Ywhah, Arl5c, Bpgm, Ctnnal1, Ankrd13c, Rps3a, Dennd5a, Baz1a, C20h6orf136, Ostf1, Usp33, Myh9, St3gal5, Fbl, Zup1, Lrrc41, Cbfb, Cox7a2l, Il16, Tln1, Kgd4, Map4k2, Hp1bp3,
Rmi1, Gusb, Gstp1, Ldhal1, Pnp, Rpl10, Ptpn6, Bnip3l, Stk10, Rps19, Sirt7, Eif4a1, Slc7a9, Hmgn1, Arhgdib, Pgam1, Hmgb2, Ncapd2, Ypel4, LOC366772, Arhgef3, Furin, Atp5f1d, S100a4, Ddx27,
Rpl6, Ccni, Trim28, Cggbp1, Cox7b, Pdia3, Rps8, Vsir, Mrpl28, Wdr1, Xpo7, Btf3, Ldha, Mkrn1, Prc1, Ppp1cc, Pik3cd, Tcp1, Kat2b, Lcn2, Mki67, Rack1, Rbm17, Nsmaf, Top1,
Zc3h7a, Gnb1, Rbm39, Smox, Cavin2, LOC679725, Cxcl12, Tagln2, Dnlz, Actl6a, Tprg1l, Carhsp1, Stt3b, Ccdc167, Echdc2, LOC685548, Msrb1, Tollip, Csrp1, Tram1, Clns1a, Uhrf2, Luc7l2, Lsm14a, Hmgn3,
Lgals3bp, Rab11a, Fermt3, Hnrnpk, Cycs, RGD1561181, Sf3b2, Rsl1d1, Mob2, Abcb10, Habp4, Marcks, Mta2, Tbca, Sod1, Rpl10a, Npy, H2ax, RGD1563521, Macroh2a1, Cd74, Tusc3, Atp5pb, Arhgap4, Rbm8a,
Srgn, Ucp2, Nup54, Rps6, Hipk1, Tmpo, Fcna, Msl2, Ndufb8, Eif2s1, Aif1, Lrba, Flna, Hspe1, Rsad2, Chst12, Hspa8, Tubb4b, Cox5a, Tmem50a, Alad, Hck, Atp5mc3, Fth1, Dynll1,
Incenp, Ccna2, Txn1, Git2, Tmem14c, Hopx, Mmp14, Cnot9, Ppil3, Cnot8, Jchain, Glul, Pum3, Ppp1r9b, Alas2, Rpl12, Lig1, Fip1l1, Nudt21, Dnajc8, Npm1, Polr2g, Mknk1, Cfl1, Cltc,
Kansl2, Fndc3a, Tyrobp, Fads1, Xpo1, Psmc1
